CRCGN011_HEPG2_24H:H22
Homo sapiens, Harmonizome dataset Carcinogenome Chemical Perturbation Carcinogenicity Signatures

triamcinolone 2.51 um perturbation at 24 h in HEPG2 (Carcinogenome)

Set type: small molecule perturbation
Association: gene-small molecule perturbation associations by differential expression of gene following small molecule perturbation
Measurement: gene expression by L1000 assay

Increased expression (82):
CIAO3 LCN2 NR3C1 MYLK CDPF1 INPP4B ABHD6 CCL2 E2F2 SNAP25 TCFL5 GATA3 SSBP2 TERF2 RAG1 EVL STAG3 FHIT IKBKE DDIT4 DOCK2 CEP57 NFKBIA BIRC2 GFI1
CIDEB KIF5C BCL2L10 HPS4 CDH4 SLC75A1 KCNN1 KLHL9 FPGS POU4F1 GPER1 IKZF1 PIK3C2G RASGRP1 TFF2 MSRB1 RNASE2 IRS1 HOXC8 BMP4 TMEM131L CEPT1 CLCN5 ITPR1 BCR
POLR2K STK32B AZU1 TUBGCP4 MAK16 ABCB7 SERPINA3 NUPR1 TSPAN5 TCL1B CHAMP1 SNX2 AP1B1 CD19 DOK7 DECR2 CLINT1 ITGA5 ADRA2C SLC35D1 VNN1 CLK3 CAV2 DNMBP NCOA3
COL5A2 EPCIP SERPINA5 TM7SF3 RBPJL MID1IP1 PEF1

Decreased expression (64):
- GNAS (GNAS complex locus)
- FABP5 (fatty acid binding protein 5)
- PPP2R5E (protein phosphatase 2 regulatory subunit B'epsilon)
- SLC7A5 (solute carrier family 7 member 5)
- LAP3 (leucine aminopeptidase 3)
- CNDP2 (carnosine dipeptidase 2)
- CASP7 (caspase 7)
- HMG20B (high mobility group 20B)
- PUF60 (poly(U) binding splicing factor 60)
- PPP2R3C (protein phosphatase 2 regulatory subunit B''gamma)
- CD320 (CD320 molecule)
- IARS2 (isoleucyl-tRNA synthetase 2, mitochondrial)
- CDKN1B (cyclin dependent kinase inhibitor 1B)
- PCNA (proliferating cell nuclear antigen)
- HMGCS1 (3-hydroxy-3-methylglutaryl-CoA synthase 1)
- RHEB (Ras homolog, mTORC1 binding)
- SCRIB (scribble planar cell polarity protein)
- CCT5 (chaperonin containing TCP1 subunit 5)
- ALDH7A1 (aldehyde dehydrogenase 7 family member A1)
- DNAJB6 (DnaJ heat shock protein family (Hsp40) member B6)
- CX3CL1 (C-X3-C motif chemokine ligand 1)
- WASF1 (WASP family member 1)
- VASH1 (vasohibin 1)
- MXD1 (MAX dimerization protein 1)
- MYO1D (myosin ID)
- PAIP1 (poly(A) binding protein interacting protein 1)
- ARHGEF11 (Rho guanine nucleotide exchange factor 11)
- PHC1 (polyhomeotic homolog 1)
- BTG3 (BTG anti-proliferation factor 3)
- STIP1 (stress induced phosphoprotein 1)
- TNS2 (tensin 2)
- PSMA1 (proteasome 20S subunit alpha 1)
- PSMD14 (proteasome 26S subunit, non-ATPase 14)
- GPM6B (glycoprotein M6B)
- TAF4B (TATA-box binding protein associated factor 4b)
- RNF167 (ring finger protein 167)
- ZW10 (zw10 kinetochore protein)
- KLHDC3 (kelch domain containing 3)
- PCDH12 (protocadherin 12)
- HOXD1 (homeobox D1)
- GDF15 (growth differentiation factor 15)
- HMGN3 (high mobility group nucleosomal binding domain 3)
- NCOA6 (nuclear receptor coactivator 6)
- PHTF1 (putative homeodomain transcription factor 1)
- CXADR (CXADR cell adhesion molecule)
- SOX17 (SRY-box transcription factor 17)
- TMEM184B (transmembrane protein 184B)
- CTSV (cathepsin V)
- NCKAP1 (NCK associated protein 1)
- ARHGEF3 (Rho guanine nucleotide exchange factor 3)
- LNX1 (ligand of numb-protein X 1)
- ERC1 (ELKS/RAB6-interacting/CAST family member 1)
- RAP2A (RAP2A, member of RAS oncogene family)
- U2AF2 (U2 small nuclear RNA auxiliary factor 2)
- OSBPL10 (oxysterol binding protein like 10)
- ABR (ABR activator of RhoGEF and GTPase)
- LY6E (lymphocyte antigen 6 family member E)
- PSMA3 (proteasome 20S subunit alpha 3)
- CIC (capicua transcriptional repressor)
- ARPC1A (actin related protein 2/3 complex subunit 1A)
- ADGRF5 (adhesion G protein-coupled receptor F5)
- EDNRB (endothelin receptor type B)
- WDR26 (WD repeat domain 26)
- YIPF3 (Yip1 domain family member 3)
